Organism: Homo sapiens
Source: Enrichr library LINCS L1000 Chem Pert Consensus Sigs
Set type: genes differentially expressed after treatment with a drug or compound
Resource: https://maayanlab.cloud/sigcom-lincs/#/Download

Up-regulated or higher (236):
ABAT, ABCA1, ABHD17A, ABHD2, ACKR3, ACSL3, ADAM10, AKR7A2, AKR7A3, ALDH6A1, ALDOC, ANKRA2, ANKRD10, ANKRD12, ANXA4, APLP2, APOD, ARL6IP1, ARMCX1, ASMTL, ATP6V1G1, BBX, BCAP31, BIK, BNIP3L,
BSG, BTG1, CADM1, CALCOCO1, CAMK2N1, CAMLG, CAPZB, CCDC85B, CCDC92, CCNF, CCNG1, CCNG2, CCNL2, CD46, CDC25B, CDC34, CDK19, CDKN1A, CDKN1B, CEMIP2, CIRBP, CITED2, CLEC2B, COQ8A, CRBN,
CYBA, DAAM1, DAPK1, DEPP1, DHCR7, DHRS2, DLK1, DPYSL2, EEF2, EFNA1, EFR3A, EIF4A2, ELOB, ENPP1, FABP4, FADS2, FAM117A, FAM169A, FBXO11, FDFT1, FMR1, FN1, FOXN3, FOXO3, FOXO4,
FRAT1, FRAT2, FST, FUCA1, FZD7, GCC2, GLG1, GM2A, GNB1, GPX4, GREB1, GRN, GSTM3, GUSB, HBP1, HDAC5, HECA, HIP1R, HLA-B, HMG20B, HMGCR, HMGCS1, HNMT, HSD17B12, HSD17B2,
IDI1, IFI27, IFI6, IFITM1, IMPDH2, INSIG1, INSR, IRS2, ISG15, JAK1, JUND, KDM3A, KLHDC2, KLHL21, KLHL24, KRT23, LGMN, LPCAT1, LPIN1, LSS, LTA4H, MAP1LC3B, MAP2K2, MARCKSL1, MGST3,
MKRN1, MOAP1, MSMO1, MTUS1, MXI1, MYBL1, NADK, NBPF10, NCOA3, NEU1, NFKBIA, NOSIP, NPC1, NTAN1, OGA, OSR2, PAPSS1, PBX3, PCMTD2, PCYOX1, PDCD4, PDPK1, PEG10, PEG3, PINK1,
PJA2, PLA2G15, PLD3, PNRC1, POLR2J, POLR2L, PPP1CC, PRKAR2B, PROM1, PTHLH, RAB11FIP1, RAB5B, RAP2A, RBP4, RCOR1, RERE, RETREG3, RETSAT, RMND5A, RNF103, RNMT, RPL36, RRAGC, RSRP1, RTN3,
RYBP, SAT1, SC5D, SCD, SCGB2A2, SDCBP, SELENOP, SERPINA3, SERPINA5, SERPINI1, SH3BGRL, SIRT1, SLC25A6, SLC35E2B, SLC38A2, SLC6A8, SOD2, SOX4, SPINK2, SPSB3, SQSTM1, SREBF1, STXBP1, SYF2, TAX1BP1,
TECR, TENT5A, TERF2IP, TFF3, TIPARP, TKTL1, TLE1, TM7SF2, TMEM135, TOB1, TPP1, TRPS1, TSPAN5, TST, TUBA1A, TXNIP, UBE2B, UBR5, ULK1, USP9X, VAMP3, VAT1, VNN1, VWA5A, WASHC4,
WASL, WDR19, WDR47, WIPI1, WIPI2, WWC3, YPEL5, ZCCHC14, ZFAND5, ZNF217, ZNF24

Down-regulated or lower (247):
ABCE1, ADAM19, ADCY7, ADIRF, ADORA2B, ADSL, AIMP1, ALCAM, ALDH3A1, ALOX5AP, APOL3, AQP3, ASNS, ATF1, ATXN10, AXL, BAG2, BAG3, BATF3, BLMH, BTG3, C1QBP, C1R, C1S, C2CD2,
CACYBP, CAPN2, CASP4, CCDC86, CCL19, CCL2, CCN1, CCR2, CD200, CD27, CD69, CDC25A, CDH2, CDH6, CENPX, CHMP6, CHORDC1, CNN3, CRYAB, CTPS1, CXCL14, CXCL8, CXCL9, CYP4B1, CYTIP,
DCTD, DCTPP1, DDIT4, DDX21, DERL2, DNAJB1, DNAJC2, DOCK10, DPH2, DUSP2, ECD, EMP1, EMP3, EREG, ETS2, EXOSC2, EXOSC4, EXOSC8, F12, FABP6, FAM216A, FBLN1, FCER1A, FHL2, FKBP11,
FLT3, FOLR1, FOSL1, FOSL2, FOXF2, FXYD5, GABPB1, GAR1, GBP1, GCLM, GLIPR1, GPR171, GPR183, GRIA2, GRWD1, GSAP, GSTO1, GTPBP4, GUCY1A1, HBB, HDDC2, HLA-DPA1, HLA-DQB1, HMOX1, HOPX,
HOXB2, HSPA1A, HSPA6, HSPB1, HSPB8, HSPD1, HSPE1, HSPH1, ID1, IL15RA, IL27RA, INPP1, IRF8, JCHAIN, JMJD6, KRT13, KRT81, LIMCH1, LOX, LPAR1, LRRC59, LTF, MAK16, MALL, MDK,
METTL1, MICALL1, MLLT11, MOCOS, MRPL12, MRPL18, MRPL19, MRPL3, MRPL33, MRPL42, MRPL58, MRPL9, MRPS7, MSLN, MTIF2, NDUFAF4, NETO2, NME4, NMI, NOC3L, NOL12, NOP16, NSMAF, NUP85, NXT1,
ODC1, P3H2, PARP2, PDGFRA, PDLIM2, PDSS1, PFAS, PFDN2, PFKP, PHLDA1, PHLDA2, PIGB, PIR, PLAC8, PLAT, PLBD1, PNO1, POLE2, POLR3D, PON2, POSTN, PPP2R3C, PPRC1, PRELID3B, PRR16,
PTX3, PYCR1, RCN1, RFC4, RGS1, RIOX2, RNF167, RPL10, RPP40, RRP15, RRS1, RTCA, RTN1, S100A2, SAMSN1, SCO2, SDF2L1, SEL1L3, SERPINH1, SFTPA2, SFTPD, SHCBP1, SIRAL2, SLC11A2, SLC19A1,
SLC43A3, SLC7A1, SLC7A11, SLC7A5, SMAGP, SMCO4, SNAPC5, SORBS3, SORD, SPINK5, SPON1, SPR, SPRY2, SRP72, SRPRB, SRSF7, SSR1, STEAP1, SUV39H1, TARP, TCERG1, TCP1, TFPI2, TGFBI, TIPIN,
TMEM109, TNFSF13, TOMM22, TRIM14, TRIP13, TRIP6, TRMT11, TSEN2, TSPAN8, TSR1, TXNDC15, UCK2, UMPS, VDR, VRK2, WDR12, WDR3, WDR77, XBP1, XPOT, YRDC, ZWINT

Gene list: KU-0060648
